Organism: Mus musculus (genes given as human orthologs)
Source: ChEA3 benchmark signatures
Content: genes that go down after a single transcription factor is knocked out, knocked down or overexpressed (GEO study)

Genes (223):
AHRR, HIVEP1, RRAGD, RIMS3, CFAP45, CHST7, MYO1F, TNFRSF13B, ABAT, NKAPL, IL22, OLFM2, UBD, TRIM36, RASL11B, TRERF1, CD86, THEMIS, TTBK1, ERC1, HEMGN, PNCK, PRPH, ILDR1, ATRNL1,
JAG2, IMPG2, ARPP19, PAQR9, CTTNBP2NL, IL21, FAM217B, RGCC, VAX2, ZDHHC18, HEMK1, FRMD4B, ESPN, EAF2, LGR4, DYRK4, IRF4, GPR55, ALLC, KLRC3, SMAD3, SCN7A, SERPINC1, IL1RN, STX2,
LDHD, TMEM176A, IL23R, GJA5, SIM2, TNF, COA7, HEY1, IL9, SLC41A2, PAQR8, MAML2, ASIC1, MAP3K8, IL12RB1, TGM2, AQP7, CPM, TMCC3, MAPKAPK2, CLEC2D, WDFY4, KCNJ3, LSP1, ART4,
SLC16A3, PELI2, STX11, LRRC4, PDPN, MGARP, KCNAB3, IL1R2, MEX3A, SLC16A7, TESC, SLC34A3, SLAMF7, PLK5, SNX30, TNFRSF8, IL2, PLCXD1, CD5L, CYSRT1, MTSS1, MAP3K20, DUSP3, TNFAIP3, SDCBP2,
LBP, PTGIR, BNIP3, ERG, TSPAN6, CTLA4, MUSTN1, KCNMB1, LOXL2, GPR132, DLEU7, FCMR, ACVRL1, SUSD3, RIMKLA, ADH4, SOX21, TMEM176B, ANXA2, ASB16, SMIM3, BASP1, WEE2, CD200, INA,
USP49, ACOT12, GCNT2, ITGB1BP1, CYP2S1, GPR15, AK4, NIBAN2, ERFE, PRR5L, AOC1, CALHM2, SLC15A3, MARK1, KRT33A, LRRC75B, ANKRD13D, CCR6, STARD8, EBI3, DNAJC6, RUNX3, TNFSF9, USP8, SIPA1L2,
WDFY2, PPP1R3B, SLC4A8, CYB5D1, HAVCR1, LUM, CAPN2, HECW2, CRMP1, VSX2, STRA8, ANKRD34B, CD24, OPHN1, NCF1, LEFTY1, OBSL1, CCDC63, TAL2, COX7A1, YPEL2, SFTPC, CYP11A1, SEMA6D, TCTA,
CYSLTR1, NLGN2, LTB4R, TRPC3, MBOAT2, NHERF4, B3GNT8, KLF8, TCF7L1, TENT5C, CASTOR1, KLRD1, ZBTB18, KLRC1, RNF19B, CELA1, TM4SF5, IL10, SNRPD1, ANXA3, ID1, CYS1, LMNA, IL24, GJA3,
PROCR, EPN2, BPIFC, ITGA7, KYNU, OTUD7A, MICAL3, GAD2, FCRL1, AMHR2, ARHGAP24, CXCL10, RAD54B, FBXO15, KLRC2, EPG5, GCNT1, MTMR7, H1-6, RFPL4A, FAM131B, AK7, STK32C

Experiment: IRF4 KO MOUSE GSE40726 CREEDSID GENE 1527 DOWN
